LJP005 SKBR3 3H-SU-11274-3.33
Homo sapiens, Enrichr library LINCS L1000 Chem Pert

Set type: genes differentially expressed after treatment with a drug or compound
Resource: https://clue.io/

Up-regulated or higher (25):
- ARG1 (arginase 1)
- AZGP1 (alpha-2-glycoprotein 1, zinc-binding)
- CALML5 (calmodulin like 5)
- CCL20 (C-C motif chemokine ligand 20)
- CD36 (CD36 molecule (CD36 blood group))
- CSNK1E (casein kinase 1 epsilon)
- CYP1B1 (cytochrome P450 family 1 subfamily B member 1)
- CYTH1 (cytohesin 1)
- DPYSL2 (dihydropyrimidinase like 2)
- DUSP4 (dual specificity phosphatase 4)
- F12 (coagulation factor XII)
- FHL2 (four and a half LIM domains 2)
- GDF15 (growth differentiation factor 15)
- IER3 (immediate early response 3)
- IRAK1 (interleukin 1 receptor associated kinase 1)
- LDLR (low density lipoprotein receptor)
- MAFF (MAF bZIP transcription factor F)
- PAM (peptidylglycine alpha-amidating monooxygenase)
- PRR7 (proline rich 7, synaptic)
- RAMP1 (receptor activity modifying protein 1)
- S100P (S100 calcium binding protein P)
- STC1 (stanniocalcin 1)
- TFF1 (trefoil factor 1)
- TIPARP (TCDD inducible poly(ADP-ribose) polymerase)
- TUBB2A (tubulin beta 2A class IIa)

Down-regulated or lower (42):
- ADRB2 (adrenoceptor beta 2)
- AQP3 (aquaporin 3 (Gill blood group))
- AUTS2 (activator of transcription and developmental regulator AUTS2)
- CCN1 (cellular communication network factor 1)
- CCN2 (cellular communication network factor 2)
- CCNA2 (cyclin A2)
- CDH6 (cadherin 6)
- CDKN2C (cyclin dependent kinase inhibitor 2C)
- CHL1 (cell adhesion molecule L1 like)
- CPB1 (carboxypeptidase B1)
- CPVL (carboxypeptidase vitellogenic like)
- ENPP2 (ectonucleotide pyrophosphatase/phosphodiesterase 2)
- EPB41L3 (erythrocyte membrane protein band 4.1 like 3)
- FLRT2 (fibronectin leucine rich transmembrane protein 2)
- FLRT3 (fibronectin leucine rich transmembrane protein 3)
- FNDC3B (fibronectin type III domain containing 3B)
- GUSBP11 (GUSB pseudogene 11)
- H2BC12 (H2B clustered histone 12)
- HLA-DQA1 (major histocompatibility complex, class II, DQ alpha 1)
- HOXB7 (homeobox B7)
- IGL (immunoglobulin lambda locus)
- JCHAIN (joining chain of multimeric IgA and IgM)
- KCNJ15 (potassium inwardly rectifying channel subfamily J member 15)
- KRT13 (keratin 13)
- KRT4 (keratin 4)
- LDHB (lactate dehydrogenase B)
- MAL (mal, T cell differentiation protein (MAL blood group))
- NR2F1 (nuclear receptor subfamily 2 group F member 1)
- PBX1 (PBX homeobox 1)
- PLAC8 (placenta associated 8)
- PPL (periplakin)
- PTGDS (prostaglandin D2 synthase)
- RELN (reelin)
- RFC2 (replication factor C subunit 2)
- SELENOP (selenoprotein P)
- SH3BGRL (SH3 domain binding glutamate rich protein like)
- SLC1A1 (solute carrier family 1 member 1)
- SORL1 (sortilin related receptor 1)
- SPRR3 (small proline rich protein 3)
- TRIM2 (tripartite motif containing 2)
- UGT2B17 (UDP glucuronosyltransferase family 2 member B17)
- ZNF185 (zinc finger protein 185 with LIM domain)
